Organism: Homo sapiens
Source: Harmonizome dataset Tahoe Therapeutics Tahoe 100M Perturbation Atlas
Set type: drug perturbation
Association: gene-drug perturbation associations by differential expression of gene following drug perturbation
Measurement: gene expression by RNA-seq

Increased expression (100):
HSP90AA1, HSP90AB1, SEMA3A, HMGA2, SEMA3C, POTEF, SCD, VIM, SERPINB2, DCBLD2, YAP1, HSPA8, ADIPOR2, PCDH7, ANXA1, ASPH, ERC1, NPM1, DST, CUBN, GJA1, HSP90B1, EHBP1, ZSWIM6, CALR,
AKAP12, ENO1, TPM3, PCBP2, BIRC3, RPS12, IPO7, EZR, INTS6, EIF4G1, HSPD1, RAB7A, EEF1A1, MACF1, RRM2, EIF4G2, JMJD1C, HIVEP2, DNAJA1, NLGN1, LPP, UAP1, USP34, SETX, PCDH9,
PITPNC1, HSPA9, HNRNPA1, OSBPL8, ERRFI1, LOC102724023, USP9X, AFF4, ERO1A, CTNNA1, PRDX1, DNAJC5, TPI1, MYL6, MSRB3, EIF5, SMURF2, ANKRD17, DNAJB1, FXR1, HDAC9, MARCHF4, RIMS2, ZFAND3, NFAT5,
SPDYA, NFE2L1, RPL3, HUWE1, DENND5A, SFPQ, FNIP1, DOCK1, PMEPA1, ICAM1, SNCA, SPTBN1, HSPH1, SMC1A, NAV3, FAT1, PRIM2, LRRC23, ACTG1, SRRM2, CCT5, LRMDA, TRIO, PTGES3, PRH1

Decreased expression (100):
GAPDH, TMSB10, AREG, RPL35A, MYL12B, MDM2, ZBTB20, MGAT4C, RPL34, ZNF217, YBX3, RPS24, CXADR, ATP5F1B, RPS21, TMEM41B, FTL, HMGA1, EGLN1, H1-0, SLC2A3, BTG3, THOC2, RPLP1, FUS,
CNRIP1, RPL8, RPS15, ADGRG6, PTMA, PNISR, LMO7, WDR45B, RPS29, PCNP, CPOX, RPS23, NDUFV2, PPP2R2A, MAP3K2, NR5A2, TMEM123, RPL26, CCNL1, NUCKS1, TMEM131, POLR2A, BIRC6, ZNF292, RBM25,
RPS8, YBX1, BIRC2, KLHL24, RBM27, CELF2, ARL6IP1, TAF1D, RPL32, YES1, MIS18BP1, CRISPLD1, DKK1, KDM3A, GASK1B, CNOT2, MARCHF6, SLC38A2, GNAS, BRWD3, RPL5, RPL38, OXR1, NCOR1, TRMT112,
RPS5, AXIN2, TPT1, TIGAR, RPS10, GNB4, RPS19, AHNAK, MATR3, SREK1, TWSG1, RAB1A, KHDRBS1, THOC1, ARHGAP12, CDK17, ADNP, RPL19, TFG, FBXO11, SLC25A36, RPS6, CDCA2, IFIH1, RBMX

Set: Torkinib_A-427
Torkinib perturbation in A-427 cell line (Tahoe Therapeutics)
